Set: CPC013 VCAP 24H-BRD-K58347372-10.0
Species: Homo sapiens
Database: Enrichr library LINCS L1000 Chem Pert
Set type: genes differentially expressed after treatment with a drug or compound
Resource: https://clue.io/

Up-regulated or higher (95):
AASS, ABAT, ABCA1, ADH5, AGO2, ALDH3A2, ALDOB, AMZ2, ANKRD12, APBB2, APEH, ARID5B, ARPC2, ASF1A, ASIC2, ATG4B, ATG9A, AURKA, AZGP1P1, B3GALT1, BCL2L10, BNC2, BSPRY, C6orf62, CAPZA2,
CASKIN2, CCDC25, CCL5, CD81, CD93, CDC45, CDHR1, CEP85, CEP97, CLN3, CRB1, CREB3L1, DEPDC1, DICER1, DNAI2, DPF2, DPM3, DTL, EDA, EHMT1, EP300, ERGIC3, ERLIN1, FH, FN1,
FOXC2, GAPDH, GOLGA2, H2AC11, HAVCR1, HEMK1, HOXD9, HSP90B1, HSPH1, IGHM, IL16, IL6ST, INSL4, INVS, JAK3, KANSL1L, LOC100499177, LOXL1, LYRM1, MELK, MIA2, MPC2, NOC2L, NR0B1, NREP,
PHGDH, PKP3, POLD4, POLG2, POU3F1, PTK2B, RBMX, RNF34, RRP8, SH3BP5, SMC1A, SOX11, SPACA9, SPDL1, SYNGR3, TMEM258, URI1, WASHC3, XBP1, ZNF586

Down-regulated or lower (47):
APIP APOE BEX4 C2CD2 CDC42 CMPK1 CYLC1 FAM120A GATA2 GNG5 GNPAT GRK3 HMBS HYOU1 IKBKE IL1R1 KCNJ16 KCNS1 MAPK13 MYL9 NR4A3 OGT SEC61A2 SNTB2 TAX1BP1
TIMM17B YRDC ZNF783 ZNF787 ZNF79 ZNF839 ZNF84 ZNF862 ZNF91 ZNF93 ZNHIT1 ZNHIT2 ZNHIT3 ZNHIT6 ZNRF4 ZP2 ZPBP ZRSR2 ZSCAN12 ZSCAN16 ZYX ZZEF1
